Crebbp Results Repression Lymphoma GSE79684 1
Homo sapiens, Enrichr library RNAseq Automatic GEO Signatures Human

Study: GSE79684
Set type: genes differentially expressed between conditions of a GEO RNA-seq study

Up-regulated or higher (250):
NDUFS4 RP11-212D19.4 PIP4K2A TXNIP AMZ2P1 SCP2 RELCH RSRP1 TASOR2 AP3S2 ARHGAP5 UQCRB PKIG CSTA RSL24D1 PMAIP1 NFKB2 MED7 CLCN3 NAA35 DAG1 NOTCH2 APC CHMP2B CCDC7
ZBTB1 IFT46 MBIP ADIPOR1 KLHL2 DEXI STX11 LMNTD2 KLHL20 GLCCI1 CTTN SCRN2 ADAMTS6 DMXL2 PIKFYVE MT-ND3 MEF2A DYNC1LI2 GPBP1 SYCP2 RP11-463D19.2 TMEM127 DCUN1D1 SLC9A9 ARHGAP25
RPL9P29 ZNF92 BCL2L13 LAPTM4A ADAM17 NHLRC3 NPIPB9 SNHG33 RSPH3 NCR3LG1 SNAP29 BLOC1S1 CSPG5 NBDY ARHGAP12 PANX1 PDCD4 CAMSAP2 SMIM26 YES1 BCAS3 CARMIL1 ZNF23 INPP5J NBR1
ZNF232 RP11-43F13.1 CAMLG TULP3 DOP1A ZNHIT1 KDM4A SIX5 SH3BGRL3 MED18 ASB7 SAMD12 C5orf63 MTIF3 COMMD6 HDAC9 KATNIP RIMBP3C SLC2A12 KLRC4 CCDC9B TRMT1L BSDC1 ABI1 TUSC2
MAML3 GOLGA1 FYN BCHE PPCS CUL7 MR1 ARHGEF33 CKLF RNASEL ZFYVE1 CDKN1B ARPC3 PLPP6 ZNF791 MAP4K3 MAN1A2 AKTIP TSSK3 CYB5D2 TAPT1 TFG ANKRA2 EIF4E2 GPRASP3
KMT5B NEMF RNF19A RBMS3 C11orf71 TRAPPC1 NRCAM CEP164P1 BRK1 PLEK EGLN3 RP11-275F13.3 THAP1 AHSA2P ALPK1 AQR MCEMP1 BIRC3 NFKBIZ PLCXD2 CACNA2D2 MED23 RAB12 KIAA1586 MRPL40
ATP6V0E2 COX7C FGF11 EPS15 CREBRF SRP14 DYNLRB1 TSHR ZBTB37 IGLV6-57 PEX11B PNISR MORF4L1 TXLNB ZBTB41 LYRM2 CETN2 SPR HADHB B3GALT4 TTC14 RPL17-C18orf32 NBPF14 ZBTB20 TMEM131L
SCFD1 RALB ZDHHC4 CRHBP WASL KLHL28 ERGIC3 SBF2 USP35 PELI2 TKFC ELF1 CEP19 MAP2K6 FBXW7 TFE3 NRBP1 GNG2 PDZD11 EFL1 RABGAP1L SNX2 KIFAP3 PTPN6 GATAD1
TOGARAM1 CFDP1 DCAKD GAB1 APOLD1 RICTOR AMZ2 TMEM219 C22orf46P HOXA6 PIERCE2 ZDHHC21 CYP2R1 FTH1 SLC12A9 ZBTB10 SURF1 LRRC8D ITFG1 ATP6V0E1 HNRNPLL GTF2IP5 TMEM63B RPL32P29 CARMIL3
ELMOD2 SESN2 ALOX5AP GNPDA1 PLCG2 MSANTD3-TMEFF1 MTX3 DYNC2LI1 OSGEPL1 RIGI MGAT3 ZNF75D ZMYM2 PLEKHB1 DNAJC27 PHF21A SERF1B GOLGA4 TNFRSF10D ZNF510 ADAM28 SMPD1 HIGD2A GET1 IP6K2

Down-regulated or lower (250):
AC027682.1, ACAD9, ACAP3, ACTN4, ADAM19, ADAM1B, ADAP1, ADGRA2, ADPRHL1, AFF2, ALDH1L2, ALG1L7P, AMER1, AP000347.4, ARID3A, ATAD3A, ATP2A2, ATP2A3, AURKA, AXIN2, BAHCC1, BHLHA15, BHLHE40, BPNT2, BRI3BP,
C4orf46, CADM1, CAMKK2, CARMIL2, CAV1, CBX5, CCDC150, CCP110, CD38, CD74, CDH24, CELSR3, CEP135, CHML, CIITA, CISH, CLMB, COL9A3, CPNE2, CPNE7, CREB3L2, CROCC, CSMD1, CTD-2311M21.2, CXXC5,
DDN, DERL3, DHRS2, DHX33, DND1P1, DNMT3B, DOK3, DTL, DUS3L, ECHDC2, EEPD1, EFHD2, ELFN2, ELOVL6, ENPP7, ETS1, FAAP100, FAM111B, FAM156B, FBXL6, FBXW9, FERMT3, FGFRL1, FKBP11, FKBP14,
FKBP5, FLNA, FLNB, FLT1, GADD45G, GFI1, GMPPB, GNG7, GOLGA3, GRK2, GTSE1, H1-3, H2AX, H3C8, HCG4P5, HDAC4, HECW2, HIP1R, HLA-DMA, HLA-DPB1, HLA-DRA, HMGB3, HOMER3, HPS4, HSPB1,
IFI16, IGLL1, IKZF1, IKZF3, IL32, INF2, KCNA3, KCNAB2, KCNN3, KDM2B, KLF10, LAMA3, LAMP5, LAT2, LBR, LDC1P, LRFN4, LRP8, MACROD1, MAST3, MCUR1, MEF2D, MFSD2A, MMS22L, MSI2,
MSTO1, MTCL1, MYLK, MYO1G, NACC2, NCLN, NECTIN1, NEMP1, NOC4L, NOCT, NOTCH1, NR4A1, NRGN, NRM, NRROS, NT5DC3, NUCB2, NUP62, PCYT2, PDE12, PDLIM1, PDXK, PELI3, PEX26, PIEZO1,
PLD6, POLG, POLQ, POU2AF1, POU2F1, PRDM15, PREX1, PRKAR1B, PRKDC, PRR11, PRR22, PTBP1, PTK2B, PTP4A3, PTPRCAP, PTPRK, PVRIG, PYHIN1, QPCTL, RAI1, RASGRP1, RASGRP2, RBL1, RECQL4, RHBDF2,
RNH1, RP11-192H23.4, RP11-576C12.1, RP11-673C5.1, RP5-1120P11.4, RRM2, RRP1B, RSU1P2, RXFP4, SAPCD2, SASH3, SCARB1, SCD, SDF2L1, SEC24D, SETP6, SFMBT2, SH2B2, SH2D3C, SHCBP1, SLC12A7, SLC16A7, SLC17A9, SLC19A1, SLC25A10,
SLC25A32, SLC29A4, SLC35E3, SLC38A5, SLC39A4, SLCO4A1, SMAD6, SPCS2P4, SPIB, SPNS3, SPON2, SREBF2, SRM, SSR3, STEAP3, STK39, SUZ12, TAS2R5, TBC1D24, TBC1D27P, TBL3, TCF3, TECRP1, TENT5C, TERT,
TFRC, TIAM1, TICRR, TMC8, TMEM130, TMPO, TNFRSF13B, TRBC2, TTC7A, TTYH3, TXNDC5, UBE2C, UGGT1, WASF2, WIPF1, WNT3, XYLT1, ZBED4, ZBTB38, ZFP36L2, ZNF101, ZNF275, ZNF587B, ZNF672, ZNF890P
